TAK-901_hTERT-HPNE
Homo sapiens, Harmonizome dataset Tahoe Therapeutics Tahoe 100M Perturbation Atlas

TAK-901 perturbation in hTERT-HPNE cell line (Tahoe Therapeutics)

Set type: drug perturbation
Association: gene-drug perturbation associations by differential expression of gene following drug perturbation
Measurement: gene expression by RNA-seq

Increased expression (100):
- FN1 (fibronectin 1)
- GAPDH (glyceraldehyde-3-phosphate dehydrogenase)
- B2M (beta-2-microglobulin)
- VIM (vimentin)
- HLA-B (major histocompatibility complex, class I, B)
- CD44 (CD44 molecule (IN blood group))
- MT2A (metallothionein 2A)
- MYO10 (myosin X)
- RPS6 (ribosomal protein S6)
- NALF1 (NALCN channel auxiliary factor 1)
- TPT1 (tumor protein, translationally-controlled 1)
- MYH9 (myosin heavy chain 9)
- TMSB10 (thymosin beta 10)
- HIVEP2 (HIVEP zinc finger 2)
- ASPH (aspartate beta-hydroxylase)
- CXCL8 (C-X-C motif chemokine ligand 8)
- FTH1 (ferritin heavy chain 1)
- AKAP12 (A-kinase anchoring protein 12)
- TRIO (trio Rho guanine nucleotide exchange factor)
- ZSWIM6 (zinc finger SWIM-type containing 6)
- RPL37A (ribosomal protein L37a)
- TIMP1 (TIMP metallopeptidase inhibitor 1)
- KCNMA1 (potassium calcium-activated channel subfamily M alpha 1)
- INHBA (inhibin subunit beta A)
- TGFBI (transforming growth factor beta induced)
- JARID2 (jumonji and AT-rich interaction domain containing 2)
- HSP90AA1 (heat shock protein 90 alpha family class A member 1)
- NAV1 (neuron navigator 1)
- FNDC3B (fibronectin type III domain containing 3B)
- COL6A1 (collagen type VI alpha 1 chain)
- PITPNC1 (phosphatidylinositol transfer protein cytoplasmic 1)
- VEGFA (vascular endothelial growth factor A)
- RPS12 (ribosomal protein S12)
- ITGB1 (integrin subunit beta 1)
- TIMP2 (TIMP metallopeptidase inhibitor 2)
- RPS8 (ribosomal protein S8)
- PDE3A (phosphodiesterase 3A)
- GLIS3 (GLIS family zinc finger 3)
- GBE1 (1,4-alpha-glucan branching enzyme 1)
- FTL (ferritin light chain)
- FMNL2 (formin like 2)
- PLOD2 (procollagen-lysine,2-oxoglutarate 5-dioxygenase 2)
- STC1 (stanniocalcin 1)
- INTS6 (integrator complex subunit 6)
- AGAP1 (ArfGAP with GTPase domain, ankyrin repeat and PH domain 1)
- COL6A2 (collagen type VI alpha 2 chain)
- RPL23 (ribosomal protein L23)
- RPS3 (ribosomal protein S3)
- EEF2 (eukaryotic translation elongation factor 2)
- DCBLD2 (discoidin, CUB and LCCL domain containing 2)
- LIMS1 (LIM zinc finger domain containing 1)
- VCL (vinculin)
- RPS19 (ribosomal protein S19)
- MAGI2 (membrane associated guanylate kinase, WW and PDZ domain containing 2)
- RPL31 (ribosomal protein L31)
- ENO1 (enolase 1)
- SPARC (secreted protein acidic and cysteine rich)
- RPL9 (ribosomal protein L9)
- SGIP1 (SH3GL interacting endocytic adaptor 1)
- PAPPA (pappalysin 1)
- PTK2 (protein tyrosine kinase 2)
- NFKBIA (NFKB inhibitor alpha)
- RPS17 (ribosomal protein S17)
- PRRC2C (proline rich coiled-coil 2C)
- PRELID2 (PRELI domain containing 2)
- ANKRD12 (ankyrin repeat domain 12)
- RPL35A (ribosomal protein L35a)
- NAP1L1 (nucleosome assembly protein 1 like 1)
- EIF1 (eukaryotic translation initiation factor 1)
- PRKG1 (protein kinase cGMP-dependent 1)
- RPLP1 (ribosomal protein lateral stalk subunit P1)
- SRRM2 (serine/arginine repetitive matrix 2)
- PABPC1 (poly(A) binding protein cytoplasmic 1)
- RACK1 (receptor for activated C kinase 1)
- MMAB (metabolism of cobalamin associated B)
- RUNX1 (RUNX family transcription factor 1)
- RPL11 (ribosomal protein L11)
- IER3 (immediate early response 3)
- HSP90B1 (heat shock protein 90 beta family member 1)
- CALD1 (caldesmon 1)
- KTN1 (kinectin 1)
- LTBP1 (latent transforming growth factor beta binding protein 1)
- HIPK2 (homeodomain interacting protein kinase 2)
- EGFR (epidermal growth factor receptor)
- RPL19 (ribosomal protein L19)
- CALR (calreticulin)
- NOTCH2 (notch receptor 2)
- ACTG1 (actin gamma 1)
- RPL26 (ribosomal protein L26)
- RPL5 (ribosomal protein L5)
- PKM (pyruvate kinase M1/2)
- ZNF638 (zinc finger protein 638)
- POTEF (POTE ankyrin domain family member F)
- ABL2 (ABL proto-oncogene 2, non-receptor tyrosine kinase)
- HMGA2 (high mobility group AT-hook 2)
- RPL28 (ribosomal protein L28)
- IMMP2L (inner mitochondrial membrane peptidase subunit 2)
- IGF2BP2 (insulin like growth factor 2 mRNA binding protein 2)
- HSP90AB1 (heat shock protein 90 alpha family class B member 1)
- SERPINE1 (serpin family E member 1)

Decreased expression (100):
- HSPA5 (heat shock protein family A (Hsp70) member 5)
- MMP1 (matrix metallopeptidase 1)
- COL6A3 (collagen type VI alpha 3 chain)
- UACA (uveal autoantigen with coiled-coil domains and ankyrin repeats)
- ADAMTS6 (ADAM metallopeptidase with thrombospondin type 1 motif 6)
- TNFAIP3 (TNF alpha induced protein 3)
- COL1A1 (collagen type I alpha 1 chain)
- LOX (lysyl oxidase)
- ATP13A3 (ATPase 13A3)
- ARHGAP21 (Rho GTPase activating protein 21)
- PDE4D (phosphodiesterase 4D)
- COL4A2 (collagen type IV alpha 2 chain)
- COL1A2 (collagen type I alpha 2 chain)
- H1-0 (H1.0 linker histone)
- HHIP (hedgehog interacting protein)
- ZEB1 (zinc finger E-box binding homeobox 1)
- ERRFI1 (ERBB receptor feedback inhibitor 1)
- CAVIN1 (caveolae associated protein 1)
- REV3L (REV3 like, DNA directed polymerase zeta catalytic subunit)
- S100A6 (S100 calcium binding protein A6)
- LMAN1 (lectin, mannose binding 1)
- NGLY1 (N-glycanase 1)
- IFIT2 (interferon induced protein with tetratricopeptide repeats 2)
- VEPH1 (ventricular zone expressed PH domain containing 1)
- FBN1 (fibrillin 1)
- CAV1 (caveolin 1)
- PHLDA1 (pleckstrin homology like domain family A member 1)
- BIRC6 (baculoviral IAP repeat containing 6)
- IL1RAP (interleukin 1 receptor accessory protein)
- ATP8B1 (ATPase phospholipid transporting 8B1)
- ARHGAP35 (Rho GTPase activating protein 35)
- TMEM263 (transmembrane protein 263)
- AFF3 (ALF transcription elongation factor 3)
- SNAI2 (snail family transcriptional repressor 2)
- SLC6A6 (solute carrier family 6 member 6)
- SASH1 (SAM and SH3 domain containing 1)
- LCORL (ligand dependent nuclear receptor corepressor like)
- HAS2 (hyaluronan synthase 2)
- CHSY3 (chondroitin sulfate synthase 3)
- ADAMTS4 (ADAM metallopeptidase with thrombospondin type 1 motif 4)
- PMAIP1 (phorbol-12-myristate-13-acetate-induced protein 1)
- GRIK5 (glutamate ionotropic receptor kainate type subunit 5)
- USP3 (ubiquitin specific peptidase 3)
- RAD21 (RAD21 cohesin complex component)
- CLINT1 (clathrin interactor 1)
- APOLD1 (apolipoprotein L domain containing 1)
- TRPC4 (transient receptor potential cation channel subfamily C member 4)
- MSI2 (musashi RNA binding protein 2)
- GREM1 (gremlin 1, DAN family BMP antagonist)
- KLF7 (KLF transcription factor 7)
- E2F7 (E2F transcription factor 7)
- PRR11 (proline rich 11)
- TACC1 (transforming acidic coiled-coil containing protein 1)
- PRSS23 (serine protease 23)
- SERINC3 (serine incorporator 3)
- P4HA2 (prolyl 4-hydroxylase subunit alpha 2)
- CCND1 (cyclin D1)
- ZNF804A (zinc finger protein 804A)
- GOLT1B (golgi transport 1B)
- AFAP1 (actin filament associated protein 1)
- CDK17 (cyclin dependent kinase 17)
- FARP1 (FERM, ARH/RhoGEF and pleckstrin domain protein 1)
- DLC1 (DLC1 Rho GTPase activating protein)
- SIPA1L3 (signal induced proliferation associated 1 like 3)
- NR2F2 (nuclear receptor subfamily 2 group F member 2)
- MDM2 (MDM2 proto-oncogene)
- INTS10 (integrator complex subunit 10)
- AK5 (adenylate kinase 5)
- GDF15 (growth differentiation factor 15)
- MON2 (MON2 regulator of endosome-to-Golgi trafficking)
- SEMA5A (semaphorin 5A)
- FBXW7 (F-box and WD repeat domain containing 7)
- COL12A1 (collagen type XII alpha 1 chain)
- MINDY2 (MINDY lysine 48 deubiquitinase 2)
- SORBS2 (sorbin and SH3 domain containing 2)
- SCFD2 (sec1 family domain containing 2)
- KDELR3 (KDEL endoplasmic reticulum protein retention receptor 3)
- FBN2 (fibrillin 2)
- ANLN (anillin, actin binding protein)
- TMEM200A (transmembrane protein 200A)
- NPEPPS (aminopeptidase puromycin sensitive)
- ENTPD4 (ectonucleoside triphosphate diphosphohydrolase 4)
- BBS9 (Bardet-Biedl syndrome 9)
- ANKRD28 (ankyrin repeat domain 28)
- CEP95 (centrosomal protein 95)
- SPRY4 (sprouty RTK signaling antagonist 4)
- DDAH1 (dimethylarginine dimethylaminohydrolase 1)
- RNF169 (ring finger protein 169)
- RARB (retinoic acid receptor beta)
- SLC8A1 (solute carrier family 8 member A1)
- GLI2 (GLI family zinc finger 2)
- CCN2 (cellular communication network factor 2)
- FOSL1 (FOS like 1, AP-1 transcription factor subunit)
- CUL4B (cullin 4B)
- WIPI1 (WD repeat domain, phosphoinositide interacting 1)
- PTPN13 (protein tyrosine phosphatase non-receptor type 13)
- PDGFC (platelet derived growth factor C)
- KLF6 (KLF transcription factor 6)
- TM9SF3 (transmembrane 9 superfamily member 3)
- IFIT3 (interferon induced protein with tetratricopeptide repeats 3)
